Perturbed factor: Pdx1 (DataSet_11_286)
Species: Mus musculus
Database: KnockTF
Method: differential expression after knockdown or knockout of a transcription factor or cofactor; direction is not given

Most changed genes, in the source's order (500):
Cebpe, Pdx1, Igf2, Fmr1nb, H19, Serpina4-ps1, Dlk1, Apod, Serpinb10, Klk1b27, 2410003L11Rik, Krt20, Prss29, Psd2, 5830444B04Rik, Rtn4r, 2200002J24Rik, Eif3j2, Dmrt1, Baiap2l2, Dscaml1, Tmprss5, Zpbp, Nog, Hoxb8,
BC006965, Klhl30, Atp1a4, Ptx3, Abcc8, Snord71, Mir199a-1, 4732490B19Rik, Rnase10, Tomm6, Pcdhb10, Cxcl5, Adgb, Sycp1, Prlh, Klhdc9, A230108P19Rik, Pax1, Ppm1n, Trim34b, Pcp2, Krt28, Plekhd1, Sfrp5, Greb1,
Cyp2c65, Gpx2, Kcng1, Maneal, Ano2, Gm15133, Fam24a, Scarna9, Tmem121, Enox1, Gpr152, Slc22a8, Tmc1, Klri2, Tcp11, Mup19, Gm5420, Treml1, Tmem117, Rian, Ovol2, Fut2, D630023F18Rik, Lrp1b, Csrnp3,
Rbbp8nl, Slfnl1, Padi1, 1700112J05Rik, 1700028K03Rik, Asz1, Tacstd2, Zfp541, Kcna7, Syce1, Rdh19, Cyp11b2, Gp1bb, H2-M5, Npas4, Efhc2, Camp, Cdsn, Aqp5, Meg3, Xkr5, Syt2, Itgb6, Kcna3, Tmem178b,
Ret, Clec12b, Tbx1, Tff2, Ngp, Ltf, 3300005D01Rik, Fibcd1, Cd177, 1810006J02Rik, Actc1dt, Sycp2, A730020M07Rik, Spink4, Trnp1, Iqub, Klra1, Spaca4, Foxc2, Chrnb4, Paqr5, Slc22a13, A730085K08Rik, Lrriq1, E230016K23Rik,
Hoxb7, Mboat2, Gm16596, Il31ra, Cthrc1, Mir99b, St6gal2, Sult6b1, Pcdhb21, Myot, Mir221, Lpar4, Mas1, Lpl, Afp, Sult3a1, Lenep, 4930417O13Rik, 2410018L13Rik, BC016579, Arsi, S100g, Mmp7, Kank4, Tmem54,
Sectm1b, S100a9, Lrrn2, Guca2b, Nell1, Alpk3, Mpo, Rgr, Stc1, Htr7, Lcn2, Tmem171, S100a14, Gm4349, Zim1, Mir99a, Gm6682, Ccr1, Enkur, Wdr72, Snord42b, Npnt, Gdf3, Sh2d4b, Tekt5,
Ccdc150, Tex35, Camk1g, Mall, Scrt2, 2010009K17Rik, Kcnn3, Sypl2, Gpr88, Col9a2, Gm13003, Hes2, Mir1960, Stra8, Hoxa9, 6430584L05Rik, Cntn6, Tmem40, Klrb1b, Aurkc, Prr19, Fam181b, Snord15a, Calca, Scgb1c1,
4933416M07Rik, Syce1l, Kcng4, Pgr, Gm10684, Sack1b, Dppa5a, Ect2l, 1500009L16Rik, 1700003D09Rik, Scin, Gpr33, Serpinb9b, Cdhr1, Adam7, Kctd4, Fgf14, Baalc, Gm5475, Krt83, Atp13a4, Cdc50c, Kremen2, Prss33, Lta,
Sh3rf2, Fbxo15, Rab39b, Rs1, Fcrl2, Aif1l, Capsl, Bcl2a1b, Acta1, Bex4, Hsd3b5, Gpr34, 1700001J03Rik, Nccrp1, Txlnb, Mir27b, Tspan8, Mogat1, Znf41-ps, Ppp1r3g, Kcnk2, Zbtb8b, 4930515G01Rik, Morn3, Gm6578,
Klrg1, Ceacam18, Hrc, Gm16938, Pgbd5, Mmp3, Lrrc2, Ttc21a, Glp2r, Arl11, Prss52, A230028O05Rik, B3galt5, Sall3, Kcnv2, Slc28a1, Foxd3, Fxyd6, 5430437J10Rik, Xlr, Dlec1, Pip5kl1, Scn1a, Gm13944, Il11ra3,
Fam221b, AW046200, Plekhg4, Trim71, 1700108F19Rik, Pcdhb11, B3gnt5, Pnpla3, Il1r2, Tmem215, Fosb, S100a8, Spata3, Duox2, Gfra4, BC147527, Zdhhc15, Mt2, P2ry12, Sult2a3, 2810029C07Rik, Ddx4, Cox4i2, Dab1, Mfap2,
Avil, Olfm2, 4930594C11Rik, Lgr6, Prrx1, 4930547E08Rik, Mageb3, Duoxa1, Coxfa4l3, Gm5535, Eya2, Tcfl5, Tmem212, Shox2, 1110032F04Rik, Lce6a, Gm12505, Zfp593os, Tnfrsf8, Ca6, Trp73, Mmel1, Hes5, Gabrd, 4921504A21Rik,
Gm7854, C330024D21Rik, 1700016H13Rik, Kcnd2, Ghrhr, Lrrc23, Dyrk4, Ptprh, Zfp575, Hs3st2, Hs3st4, Dmbt1, Cers1, Ccl17, Pkd1l2, Hspb2, Calml4, Nek11, Stac, Scn5a, Snord98, Wif1, Mfsd6l, Doc2b, Ccl2,
Ccl11, Wfdc18, Gm525, Gjd3, Mir1932, Fam177a, Moap1, Ctsj, Mir23b, Htr1a, Mcpt2, Tnfsf11, Gpc5, Zic5, Pnpla5, AU022754, Vdr, 4930578M01Rik, Tnfrsf17, Liph, Fam3b, Gpr31b, Btnl2, H2-T27, 2410017I17Rik,
Kif6, Pcdhb13, 1500015L24Rik, Pip5k1b, Ankrd22, Crtac1, Lancl3, Atp1b4, Nox1, Bmx, Asmt, Col3a1, Cacna1b, Tesc, Aoc3, Mmp9, Col8a1, Fxyd3, Tnnt2, Il27, Prtg, Frem2, Col1a1, Gipc2, Gm5512,
Nos2, 4930512B01Rik, Myh7b, A230001M10Rik, Gm13283, Pcdhb7, Slfnlnc, Klrb1c, Hcst, Dpp10, Usp13, Adora3, Sit1, Gpc2, Ndnf, H60b, Retnlg, Ehf, Tmem236, Sh3bgr, Ugt8a, Aplnr, A930018P22Rik, Nkpd1, Tecta,
Rtl1, Zfp389, Fam217a, Ror2, Sncg, Csmd3, Glra4, Tril, Crybb1, Slfn4, Spats1, Gm10804, Chrna9, Prss30, Mdga1, Psors1c2, Pcdhgb2, Armc2, Pla2g4f, Krt5, Sh2d1a, Tnfaip6, Slc51b, Mogat2, Fpr2,
Gatm, Spp1, Timp1, Loxl2, Lox, Vil1, Tnfsf18, Slamf1, Fcrl6, A230020J21Rik, Spag6, 1700001O22Rik, Cdh26, A730090N16Rik, Lpar3, D830026I12Rik, Gm10640, Snord35a, Gm15412, Lmo1, 1600010M07Rik, Dnaaf1, Gm1110, Tinag, Vmn2r84,
B230217C12Rik, Grin2c, Bdkrb1, Catsper3, Hcn1, Mirlet7b, Hoxc4, Pcdhgb6, Best1, Dach2, Cd33, Scml4, Gzma, St8sia6, Tssk4, Cbr3, Mirg, Cst7, AA414768, Inha, Trem2, Igdcc4, Nicol1, Ifitm10, Dgkg
